Organism: Homo sapiens
Source: Enrichr library LINCS L1000 Chem Pert
Set type: genes differentially expressed after treatment with a drug or compound
Resource: https://clue.io/

Up-regulated or higher (55):
- FBXW10B (F-box and WD repeat domain containing 10B)
- CLASP2 (cytoplasmic linker associated protein 2)
- CCDC25 (coiled-coil domain containing 25)
- CCL5 (C-C motif chemokine ligand 5)
- ATN1 (atrophin 1)
- C2orf68 (chromosome 2 open reading frame 68)
- CALM1 (calmodulin 1)
- ELP4 (elongator acetyltransferase complex subunit 4)
- MISP (mitotic spindle positioning)
- CNOT4 (CCR4-NOT transcription complex subunit 4)
- CACNB2 (calcium voltage-gated channel auxiliary subunit beta 2)
- PGM1 (phosphoglucomutase 1)
- ALDH3A1 (aldehyde dehydrogenase 3 family member A1)
- PLA2G2E (phospholipase A2 group IIE)
- MYCBP (MYC binding protein)
- ITGBL1 (integrin subunit beta like 1)
- ELOVL6 (ELOVL fatty acid elongase 6)
- CLN3 (CLN3 lysosomal/endosomal transmembrane protein, battenin)
- CCDC144A (coiled-coil domain containing 144A)
- GATA2 (GATA binding protein 2)
- KLHL27 (kelch like family member 27)
- ERGIC3 (ERGIC and golgi 3)
- IPPK (inositol-pentakisphosphate 2-kinase)
- MELK (maternal embryonic leucine zipper kinase)
- CFH (complement factor H)
- RASGRF1 (Ras protein specific guanine nucleotide releasing factor 1)
- WIPF2 (WAS/WASL interacting protein family member 2)
- DRD1 (dopamine receptor D1)
- CHCHD7 (coiled-coil-helix-coiled-coil-helix domain containing 7)
- NFATC3 (nuclear factor of activated T cells 3)
- DTL (denticleless E3 ubiquitin protein ligase adapter)
- PTK2B (protein tyrosine kinase 2 beta)
- EP300 (EP300 lysine acetyltransferase)
- BNC2 (basonuclin zinc finger protein 2)
- CD33 (CD33 molecule)
- POLD4 (DNA polymerase delta 4, accessory subunit)
- DNAH3 (dynein axonemal heavy chain 3)
- CCND3 (cyclin D3)
- CASKIN2 (CASK interacting protein 2)
- TNFRSF4 (TNF receptor superfamily member 4)
- EDA (ectodysplasin A)
- KANSL1L (KAT8 regulatory NSL complex subunit 1 like)
- EHD1 (EH domain containing 1)
- PKP3 (plakophilin 3)
- ANKRD12 (ankyrin repeat domain 12)
- EHMT1 (euchromatic histone lysine methyltransferase 1)
- CLCNKB (chloride voltage-gated channel Kb)
- ASAH1 (N-acylsphingosine amidohydrolase 1)
- NOL3 (nucleolar protein 3)
- AOX1 (aldehyde oxidase 1)
- ADM (adrenomedullin)
- CD47 (CD47 molecule)
- PMAIP1 (phorbol-12-myristate-13-acetate-induced protein 1)
- FRS2 (fibroblast growth factor receptor substrate 2)
- DNAJA2 (DnaJ heat shock protein family (Hsp40) member A2)

Down-regulated or lower (52):
ABCC5 AKT1 ANKRD27 AP1M2 APAF1 APOA1 ASB1 ATP6V0A1 BICD1 BTN3A1 CCDC91 CD47 CD7 CD84 CDC16 CDH18 CDKN2D CNOT3 COL8A1 CST6 DAXX DEGS1 DPT DPY19L2P2 DUSP3
EIF3M FOLH1 FRAT2 GNAS GPX7 GUCY1A2 H2AC8 HNRNPR IGFBP1 IGFBP2 IL1B IMPG1 KIF14 LDLRAP1 LHFPL6 NR4A3 NRG1 PDIA6 PEA15 PON1 PRDM16 PREPL PSME2 PTPRJ PUM2
STAT5B TIMM17B

Set: CPC002 HCC515 24H-wortmannin-10.0
